# ISOPROTERENOL

Organism: Rattus norvegicus
Source: PTMsigDB
Category: sites that change under a treatment, curated by PhosphoSitePlus

Proteins with sites that go up (6):
- Cacna1c (calcium voltage-gated channel subunit alpha1 C): S1927 up; PMID 17053072, 17279627, 10984483, 19478199
- Gria1 (glutamate ionotropic receptor AMPA type subunit 1): S863 up; PMID 19942860, 24431445
- Lipe (lipase E, hormone sensitive type): S959 up; PMID 9417067, 24058499
- Pln (phospholamban): S16 up; T17 up; PMID 15528241, 9545319, 16774736, 12355181, 17322173, 18838385 and 2 more
- Ryr2 (ryanodine receptor 2): S2798 up; S2804 up; PMID 17643448, 18755143, 23533585
- Tnni3 (troponin I3, cardiac type): S23 up; S24 up; PMID 17322173, 19278978

Proteins with sites that go down (1):
- Arrb1 (arrestin, beta 1): S412 down; PMID 9388255, 12509508
